Gene list: Interneuron-enriched Genes PMID25700174
Species: Mus musculus
Database: Enrichr library HDSigDB Mouse 2021
Study: PMID:25700174
Set type: gene signatures collected for Huntington's disease research
Resource: https://www.hdinhd.org/

Genes (324):
Ache Acot7 Adamts17 Adar Adgra1 Afap1 Agtpbp1 Akap7 Alg2 Alk Ank1 Ankrd34b Ankrd55 Ankrd6 Apba1 Araf Arhgap24 Armcx2 Armcx4 Arnt2 Arrb1 Arx B4galt5 Baiap2l2 Baiap3
Bcat1 Bean1 Blcap Bmp3 Btbd2 C1ql1 Cacng5 Calb2 Calca Camk2d Castor2 Ccnh Cdh7 Cds2 Celf6 Cib2 Cidea Cilp2 Clnk Clrn1 Cnr1 Cntn5 Cntnap3 Col19a1 Col25a1
Col26a1 Coprs Cox7b Crabp1 Crhbp Cul7 Cxadr Cygb Dcaf7 Diras1 Dlat Dleu7 Dlx1 Dlx2 Dlx6 Dnajc12 Dnajc27 Dnajc5 Dnajc6 Dnm3 Dpysl4 Dpysl5 Dynll2 Ece2 Eepd1
Egln3 Eif4a2 Elavl2 Elfn1 Elmo1 Elovl4 Emc9 Eme2 Entpd3 Epb41l1 Evl Faim2 Fam20c Fam216a Fgf11 Fgf18 Flot1 Flrt3 Foxred2 Frmd7 Fstl5 Gabarapl1 Gad1 Gad2 Gfpt2
Gipc2 Gldn Gnas Gng4 Gnl1 Gnl3l Got2 Gpr176 Gpr3 Gria4 Grik1 Grik2 Grip1 Grpr Hdac6 Hdac9 Hdgfl3 Hexim2 Hmgb3 Hmgcll1 Hrh2 Hrob Htr2c Htr3a Htr5a
Iglon5 Igsf10 Igsf3 Impact Isoc1 Itga3 Kantr Kcna3 Kcnc1 Kcnd3 Kcnh2 Kcnip1 Kcnmb2 Kctd6 Kctd8 Klhdc2 Klhl29 Klhl32 Krt73 Lancl3 Ldoc1 Lhfpl3 Lhfpl5 Lig1 Limk1
Lrp12 Lypd6 Lysmd4 Maged2 Magee1 Magi1 Map3k9 Map7d2 Mapk8 Mapk9 Marchf9 Mcf2 Mgat5b Micu3 Mid2 Mindy2 Mir100hg Mme Mrap2 Myh13 Myo16 Myo3b Mypop Nalcn Nap1l3
Nap1l5 Neb Necab1 Necab2 Nectin4 Neto1 Ngf Nkrf Nnmt Npas1 Npy Nrip3 Nrtn Nudt10 Nxph1 Obsl1 Optn Osbpl8 Oxr1 Oxtr Pafah1b3 Pam Panx1 Pappa Parm1
Pbp2 Pcdha6 Pcdhb16 Pcdhb3 Pclo Pdxk Peg13 Peg3 Pip5kl1 Pitpnm1 Plekhb2 Plekhd1 Plppr1 Plxna3 Pm20d2 Pnoc Podxl2 Polr2m Pomgnt2 Ppif Ppm1h Ppp1r2 Ppp1r26 Prmt2 Prrt4
Ptger2 Pthlh Ptpn20 Ptpro Pttg1 Purb Pwwp3b Rab3b Rab6a Racgap1 Rassf5 Rbp4 Reln Resp18 Rhbdl1 Rhov Rimklb Rnf14 Rpp25 Rps6ka6 Rtl8a Rufy3 Rxfp1 Rxfp3 Rxra
Samd10 Samd14 Sarm1 Scn5a Scn9a Sema4g Sema6c Setd7 Sfrp2 Sh3rf3 Shd Shh Shisa9 Slc10a4 Slc1a6 Slc25a3 Slc27a2 Slc32a1 Slc35d3 Slc35g2 Slc39a6 Slc41a3 Slc5a6 Slc5a7 Slc7a3
Slc8a3 Slc9a6 Slc9a7 Sln Snx16 Snx31 Socs5 Sp8 Sp9 Spx Sst Steap2 Stk32a Sv2a Syndig1l Synpr Tacr1 Tcerg1l Tcf4 Thsd7a Tmem132e Tmem53 Tmem65 Tmem91 Tnfsf13b
Tnnt1 Tox2 Tox3 Trim62 Trim67 Trmt9b Tspyl4 Ttc39a Ttc39b Ubash3b Ubfd1 Ubxn2a Usp13 Usp28 Usp29 Vash2 Vstm2a Vstm5 Vwc2 Wdr6 Wif1 Xkr6 Zbtb16 Zfp57
